Organism: Homo sapiens
Source: Enrichr library LINCS L1000 Chem Pert
Set type: genes differentially expressed after treatment with a drug or compound
Resource: https://clue.io/

Up-regulated or higher (102):
AAMDC, PAGR1, TAF1A, HIGD1B, EI24, DHRS12, BIRC2, APOA1, RAD50, ENTREP3, CRKL, INKA2, ANGEL2, GREM2, DHRS7, ENDOU, HMOX2, KIF22, CAPG, C2CD2L, NR0B2, DTL, NR0B1, ADD3, JMJD7,
APAF1, BCL7C, RPAIN, CCND2, EIF4E, DYRK2, HMOX1, FOSL2, CALD1, CAPN10, PPM1G, CDC45, CLOCK, PNP, CCNA2, CCKAR, TM4SF1, CARMIL1, CRBN, DST, HSPA1L, NPM3, FDFT1, C1orf116, RSU1,
UBE2C, DERA, CLEC16A, TLCD3A, GZMH, SLC25A13, SKP1, ITSN2, GFAP, DCAF11, CCL25, ASAP2, TBC1D1, CLEC4A, P4HA2, ODR4, IGHM, UTP25, CSNK1G3, GRIK1, ETV2, CCKBR, RAB3GAP2, GTF2H3, FERMT2,
TMEM97, LEPR, DEFB1, COL1A1, CREB1, PTPN21, SMC1A, RAC2, ADCY3, MEAK7, CFH, PKP3, APOE, KLHL9, CACNA1D, SPAG7, ADH5, SZRD1, HIGD2A, DNASE2, NCR3, DECR2, DPT, FAM174C, CDK5R1,
PSIP1, CRTC1

Down-regulated or lower (80):
- ACHE (acetylcholinesterase (Yt blood group))
- ANKHD1 (ankyrin repeat and KH domain containing 1)
- ANKLE2 (ankyrin repeat and LEM domain containing 2)
- ARHGAP25 (Rho GTPase activating protein 25)
- ARL1 (ARF like GTPase 1)
- ASCC3 (activating signal cointegrator 1 complex subunit 3)
- ASNS (asparagine synthetase (glutamine-hydrolyzing))
- ATF1 (activating transcription factor 1)
- ATP2C1 (ATPase secretory pathway Ca2+ transporting 1)
- ATP6V1C1 (ATPase H+ transporting V1 subunit C1)
- ATP6V1D (ATPase H+ transporting V1 subunit D)
- ATXN1 (ataxin 1)
- AXIN1 (axin 1)
- C2CD2 (C2 calcium dependent domain containing 2)
- CADM4 (cell adhesion molecule 4)
- CAPRIN2 (caprin family member 2)
- CBS (cystathionine beta-synthase)
- CCL5 (C-C motif chemokine ligand 5)
- CDK5RAP3 (CDK5 regulatory subunit associated protein 3)
- CHD8 (chromodomain helicase DNA binding protein 8)
- CNDP2 (carnosine dipeptidase 2)
- CNOT6 (CCR4-NOT transcription complex subunit 6)
- COL6A1 (collagen type VI alpha 1 chain)
- CRIPT (CXXC repeat containing interactor of PDZ3 domain)
- CRYZ (crystallin zeta)
- CTAG2 (cancer/testis antigen 2)
- CUL9 (cullin 9)
- CYP1A1 (cytochrome P450 family 1 subfamily A member 1)
- DNPH1 (2'-deoxynucleoside 5'-phosphate N-hydrolase 1)
- DPH2 (diphthamide biosynthesis 2)
- DPY19L2P2 (DPY19L2 pseudogene 2)
- DRAM1 (DNA damage regulated autophagy modulator 1)
- DSCC1 (DNA replication and sister chromatid cohesion 1)
- DSN1 (DSN1 component of MIS12 kinetochore complex)
- DTX3 (deltex E3 ubiquitin ligase 3)
- EAF2 (ELL associated factor 2)
- ECPAS (Ecm29 proteasome adaptor and scaffold)
- EED (embryonic ectoderm development)
- EID1 (EP300 interacting inhibitor of differentiation 1)
- EIF2B1 (eukaryotic translation initiation factor 2B subunit alpha)
- ENTPD7 (ectonucleoside triphosphate diphosphohydrolase 7)
- EPS8L2 (EPS8 signaling adaptor L2)
- ERVMER34-1 (endogenous retrovirus group MER34 member 1, envelope)
- FGF18 (fibroblast growth factor 18)
- FKBP4 (FKBP prolyl isomerase 4)
- GAPDH (glyceraldehyde-3-phosphate dehydrogenase)
- GATA3 (GATA binding protein 3)
- GGA1 (golgi associated, gamma adaptin ear containing, ARF binding protein 1)
- GIP (gastric inhibitory polypeptide)
- GMIP (GEM interacting protein)
- GNPDA1 (glucosamine-6-phosphate deaminase 1)
- HIKESHI (heat shock protein nuclear import factor hikeshi)
- HNF4A (hepatocyte nuclear factor 4 alpha)
- HNRNPH3 (heterogeneous nuclear ribonucleoprotein H3)
- IFI44L (interferon induced protein 44 like)
- IGF2R (insulin like growth factor 2 receptor)
- IGFALS (insulin like growth factor binding protein acid labile subunit)
- IL16 (interleukin 16)
- ITCH (itchy E3 ubiquitin protein ligase)
- JMJD6 (jumonji domain containing 6, arginine demethylase and lysine hydroxylase)
- KCNQ3 (potassium voltage-gated channel subfamily Q member 3)
- KLHL21 (kelch like family member 21)
- KNOP1 (lysine rich nucleolar protein 1)
- NALF2 (NALCN channel auxiliary factor 2)
- NCK2 (NCK adaptor protein 2)
- NTRK2 (neurotrophic receptor tyrosine kinase 2)
- NUDT7 (nudix hydrolase 7)
- NUSAP1 (nucleolar and spindle associated protein 1)
- OPLAH (5-oxoprolinase, ATP-hydrolysing)
- PDE4DIP (phosphodiesterase 4D interacting protein)
- PKLR (pyruvate kinase L/R)
- PPP2R5D (protein phosphatase 2 regulatory subunit B'delta)
- RAB3GAP1 (RAB3 GTPase activating protein catalytic subunit 1)
- RFX5 (regulatory factor X5)
- RUVBL1 (RuvB like AAA ATPase 1)
- SNX6 (sorting nexin 6)
- TALDO1 (transaldolase 1)
- TANC2 (tetratricopeptide repeat, ankyrin repeat and coiled-coil containing 2)
- TSPAN4 (tetraspanin 4)
- XBP1 (X-box binding protein 1)

Gene set: CPC006 MDST8 6H-ku 0060648 trihydrochloride-10.0
